# CPC019 MCF7 6H-BRD-K65904652-10.0

Organism: Homo sapiens
Source: Enrichr library LINCS L1000 Chem Pert
Set type: genes differentially expressed after treatment with a drug or compound
Resource: https://clue.io/

Up-regulated or higher (79):
AAK1 ADAR ADCYAP1 ADH5 AGO2 AKAP13 ALPG APAF1 APEH APOE AQP1 ARHGAP26 ARID4B ATP6V0A1 ATP6V0E1 ATP9A BCKDHB BICD2 CA14 CACYBP CAPRIN1 CARMIL1 CCDC144A CCDC15 CDC20
CFH CHD8 CLCNKB CLN5 CMPK1 CPNE3 DICER1 DNTTIP2 EHD1 FAM50A FGF14 FUBP1 FUT9 GAR1 GCLC GPRASP3 GRK6 GSN GYS1 HDGFL3 HNRNPD HSPH1 IGHM IL22RA1 INTS9
ITGA4 KAZN KNG1 KRT31 LDLRAP1 MELK MSH6 MTCL1 NCR1 NOP14-AS1 NR2E3 PGAM1 PLS1 PMS2P5 POLR2I PSMB10 PSMD10 PTK2B PTPN21 PYGL RECK RETREG2 RPS6KB1 TANC2 TATDN2
TBPL1 TRPM3 VPS26C XK

Down-regulated or lower (26):
ISL1 GDPD5 CPPED1 HFE CENPS DLEC1 AKR1C1 CAPZA2 BCLAF1 CDC40 XPO7 PDE4DIP ATG9A EYA2 ADRB3 AP1M2 ABCD3 ASXL2 SPEN ECEL1 HBS1L CDK10 RAB3GAP2 ANAPC5 HLA-DMA
DIPK2B
